AB-82-ES53_0.1uM
Homo sapiens, Harmonizome dataset NIBR DRUG-seq U2OS MoA Box Gene Expression Profiles

Dose=0.1uM, Quercetin targeting SULT1A1 (Novartis, 5280343)

Link: https://pubchem.ncbi.nlm.nih.gov/compound/5280343
Set type: drug perturbation
Association: gene-drug perturbation associations by differential expression of gene following drug perturbation
Measurement: gene expression by RNA-seq

Increased expression (8):
RACK1, GSTP1, CDC20, PFN1, JUND, FAU, HSPB1, RPSA

Decreased expression (1):
- ANAPC11 (anaphase promoting complex subunit 11)
